Organism: Homo sapiens
Source: Enrichr library L1000 Kinase and GPCR Perturbations
Set type: genes differentially expressed after knockdown, knockout, mutation or overexpression of the named gene
Resource: https://clue.io/

Up-regulated or higher (300):
ACHE ACOT8 ACR ACRV1 ACSL6 ADAM18 ADAM22 ADAM23 ADAM5 ADCY10 ADGRV1 ADM2 ADRA1A AKAP6 AMELY ANGPT4 AOC4P ART1 ASCL3 ASIC2 ASIC3 ASIP ASMT ATP6V0A2 AVPR1B
BAK1 BCL2L11 BCL2L14 BIN3-IT1 BMP8A BTN2A3P BTRC BZW2 C3orf36 CABP5 CACNG5 CADM3 CCDC9 CDKL5 CEP250 CHAT CHRNE COPS2 CRCP CRYGB CST8 CT62 CTAGE11P CYRIB DAB1
DCAF1 DCLK2 DKFZP434A062 DKFZP434C153 DLGAP2 DLX6 DOC2B DR1 DRD5 DRP2 DSCR4 DTX2P1-UPK3BP1-PMS2P11 E2F4 EDA EEF1G ELK4 ELL EML2 EPHB4 ETV3 EXOC6B EXOG FABP2 FAM153A FAM215A
FCGR1A FER1L4 FGF20 FLJ11710 FZD1 GATA2 GCNT4 GDF9 GFM1 GGA3 GLP1R GNAT1 GP6 GP9 GPATCH4 GPC1 GPR135 GPR21 GPR32 GPR35 GPR37L1 GPR63 GPRIN2 GRIK2 GRTP1
GSTM4 GSTT4 GUCA1A H2BC13 HECW1 HHLA1 HLA-DOA HMX1 HPS1 HRH2 HRH3 HTR3B ICOSLG ID2B IFNA16 IFNA17 IFNA4 IGSF9B IHH IKZF4 IL22 IL33R INF2 INPP5B IRS4
ITGA9 ITSN2 JAK3 KANK1 KCNAB3 KCNJ3 KCNJ5 KCNQ1 KCNV2 KIAA1614 KIR2DL1 KIR2DS1 KRT32 KRT35 KRT83 LATS1 LGALS13 LIMK1 LINC00474 LOC100130741 LOC100288594 LOC100506571 LOC730227 LPCAT3 LRRC3
MAGEB4 MAML3 MAP2K7 MAPK8IP3 MASP1 MATN1 MMP11 MMP25 MOGAT2 MR1 MRM1 MRPL20 MSH4 MT4 MTERF4 MTMR10 MTMR12 MUC3B MUC8 MYCN MYCNOS MYH14 NACA NACA4P NAGLU
NCR2 NEU3 NEUROD4 NKAIN1 NKX6-1 NOCT NOP16 NOS1 NOS2 NR6A1 NUP54 OGFOD2 OPRK1 OR10C1 OR1D2 OR1G1 OR2H1 OR3A2 OR7C2 OR7E24 OR7E36P P4HTM PAX3 PAX7 PCIF1
PDE1B PGK2 PGP PIK3R2 PIN1P1 PIWIL1 PKNOX2 PLCB2 PLXNB3 PNMA3 POGLUT1 POU2F2 PPARD PPARG PRAMEF11 PRAMEF12 PRDM11 PREX2 PRKAR1B PRLH PRPS1L1 PRX PVT1 PYGO1 RAB35
RAI1 RARB RASGRF1 RAVER2 RGS11 RGS3 RHPN1-AS1 RIMS2 RNF122 RNF17 RPL12 RPL17 RPL24 RPL35A RPL7 RPS14 RPS3A RPS4X RRH RUNX2 SAA3P SAP30L SBSPON SCN7A SDC1
SEMA3B SLC12A4 SLC4A5 SLC5A7 SMAD5-AS1 SMAD9 SNRPD3 SNRPN SPDEF SPPL2B SPR SRC ST20 STAT2 TAAR3P TACR2 TAS2R4 TAS2R9 TBX1 TES TEX13A TEX15 TLE3 TMPRSS5 TMPRSS6
TRIM10 TRIM15 TRPC6 TSC22D3 UBQLN3 UBQLN4 URB1 USP46 VIPR2 VN1R1 VPS53 WRNIP1 YY2 ZFHX2 ZIC4 ZNF154 ZNF174 ZNF234 ZNF250 ZNF335 ZNF586 ZNF79 ZSCAN32 ZSWIM1 ZZEF1

Down-regulated or lower (300):
AARS1, ADAMTS20, ADARB2, ADGRB3, ADRB1, AGBL3, AGFG2, ALG12, ALKBH4, ANKRD36BP2, AP4E1, APC, ARFGAP2, ARNT, ASB1, ATXN3L, ATXN7L1, BLZF1, BOLA1, BRCA1, BTNL2, C5AR2, CANT1, CAPN10, CATSPERG,
CBR1, CCAR2, CCDC82, CCDC88A, CCDC93, CD28, CDH8, CDK2, CDX4, CELF1, CENPO, CEP152, CFAP46, CFAP74, CHRD, CHRNB3, CINP, CNKSR2, CPAP, CRACDL, CREG1, CRH, CUL4B, CYBB, CYP2A7P1,
CYSLTR1, CYTH3, DCAF13, DHX38, DHX57, DIAPH3, DNAJC28, DOCK6, DOCK9, DPF1, DSTYK, EEF1B2, EIF2AK2, ESS2, EVC, EXTL3, FAM204A, FARP2, FBXO24, FCAR, FGF21, FGF8, FLJ13224, FOXM1, FRS3,
GAD2, GALR2, GAS8-AS1, GATB, GIPR, GIT2, GM2A, GOLGA8G, GPD2, GPI, GPR4, GPR68, GRIA3, GRIK1, GRIK4, GRIP1, GTPBP1, H2AC16, H2BC11, H2BC17, H2BC3, H3C3, H3C7, H4C7, HABP4,
HES2, HFE, HIC1, HIF1AN, HMGXB4, HNF1A, HNRNPA3P1, HOXB8, HPCAL4, HTR7P1, IFT70A, IGH, IGHG1, IMPG1, ING2, IRGC, KAT5, KCNH6, KHDRBS1, KIF1B, KIF24, KIR3DX1, KLF12, KLF17P1, KLF8,
KLHL22, KMT2A, KNL1, KRTAP1-3, LAMA1, LCOR, LHX1, LIN37, LINC02249, LLPH, LOC100507164, LOC646934, LRP5L, MAGEC3, MAPK1, MAPKAPK5-AS1, MCF2, MGAT5, MIF, MTNR1A, MTNR1B, MTOR, NAT8, NDST1, NECAP2,
NECTIN1, NEU2, NF1, NF2, NGDN, NIN, NIPSNAP1, NMRK2, NMT2, NOL12, NPC1, NPHS1, NPVF, NPY2R, NRTN, NSUN7, NTN1, NUCB2, NUMB, NUSAP1, NXF1, NXF2, OLAH, OMP, OR1F2P,
OR2B2, OR2B6, OR2F1, OR51E2, OR7C1, PACRG, PAFAH2, PAPPA2, PAX2, PAX8, PBOV1, PCDHA2, PCDHA3, PCDHGB6, PCDHGC3, PDE12, PDE6C, PDE6H, PFDN1, PFKFB4, PHF24, PHLPP1, PKLR, PLOD3, POLDIP3,
POM121L2, POU3F3, POU6F1, PPARA, PPIAL4A, PPP1R37, PPP4R2, PPP4R4, PRDM10, PRDM8, PRKN, PRMT2, PRORP, PSG11, PSMD2, PURG, QSER1, RAB3GAP1, RAB40B, RAD52, RAN, RASAL2, RBBP9, RBFA, RCC1L,
REN, RFC1, RGS12, RNF2, RNF40, RPGRIP1L, RPL13A, RPS4Y1, RS1, RTN4, S1PR2, SCN4A, SDHB, SF3A1, SIM1, SLC13A1, SLC22A11, SLC45A2, SLC66A3, SLC9A7, SMARCD1, SMG7, SMURF1, SNX13, SPICE1,
SSX5, STEEP1, SUV39H2, SZT2, TACR1, TAS2R8, TBC1D17, TBC1D22A, TBCD, TBL1Y, TBX21, TCP11L1, TDRD3, TECPR2, TFIP11, THAP9, THOC5, THPO, THUMPD1, TIGD6, TMLHE, TMSB10, TNP2, TP53BP2, TREH,
TRPC5, TRPC7, TRPM1, TSPY1, TTLL4, TUBA8, TYRO3, UBC, USP10, VDAC1, VENTXP1, VWA7, WDCP, WNT8B, XPO6, XYLB, ZBP1, ZCCHC4, ZFP2, ZNF236, ZNF407, ZNF549, ZNF749, ZNF80, ZPR1P1

Gene list: MAP3K7 knockdown 96h PC3
